Organism: Homo sapiens
Source: Enrichr library LINCS L1000 Chem Pert
Set type: genes differentially expressed after treatment with a drug or compound
Resource: https://clue.io/

Up-regulated or higher (82):
DSG2, LOX, NAXD, GYS1, HDAC6, DLEC1, MBNL1, EP400, BNIP3, TGM2, ATP2A3, ZC3H13, NR0B1, TNK2, OSM, GMNN, NOTCH1, CHRDL1, ACO2, PPFIBP2, ABL1, CRISP3, DLGAP4, CDK2, HSPA1L,
HEBP1, NR0B2, TANC2, GFAP, TCTA, HLF, HLTF, GNB5, YIPF1, TAPBPL, FAM234B, PPP1R7, CACYBP, KAZN, ATP6V0E1, KBTBD11, IFNGR1, CBFA2T2, ATN1, EPS8, HNRNPA3, ITPK1, MACF1, CD33, TALDO1,
SNX11, LMO4, ZNF329, ADCY9, SLC5A1, RAB3GAP1, L1CAM, BATF, JAK3, PPP2R5D, TRIM13, ASRGL1, ITCH, ERLIN1, CDHR1, VIPAS39, CRK, CCKBR, CTF1, APOE, EEF1E1, DNAJC9, NRTN, OR10J1, CASP6,
CEP72, CLCNKB, RPL39L, CR2, CLPX, ITGA10, CA4

Down-regulated or lower (47):
- GAPDH (glyceraldehyde-3-phosphate dehydrogenase)
- LHFPL6 (LHFPL tetraspan subfamily member 6)
- CDKN1C (cyclin dependent kinase inhibitor 1C)
- DPP4 (dipeptidyl peptidase 4)
- ATG3 (autophagy related 3)
- PLSCR1 (phospholipid scramblase 1)
- ABCC6 (ATP binding cassette subfamily C member 6)
- ARHGAP35 (Rho GTPase activating protein 35)
- LHCGR (luteinizing hormone/choriogonadotropin receptor)
- DNAJC4 (DnaJ heat shock protein family (Hsp40) member C4)
- GEMIN4 (gem nuclear organelle associated protein 4)
- CDKN2D (cyclin dependent kinase inhibitor 2D)
- EVA1B (eva-1 homolog B)
- FMO6P (flavin containing dimethylaniline monoxygenase 6, pseudogene)
- RC3H2 (ring finger and CCCH-type domains 2)
- PBX1 (PBX homeobox 1)
- DOCK6 (dedicator of cytokinesis 6)
- FADS3 (fatty acid desaturase 3)
- TARBP1 (tRNA guanosine 2 -O-methyltransferase TARBP1)
- BLK (BLK proto-oncogene, Src family tyrosine kinase)
- CDK10 (cyclin dependent kinase 10)
- XBP1 (X-box binding protein 1)
- ZSCAN2 (zinc finger and SCAN domain containing 2)
- GRN (granulin precursor)
- GADD45B (growth arrest and DNA damage inducible beta)
- CEP57 (centrosomal protein 57)
- IL27RA (interleukin 27 receptor subunit alpha)
- PMEPA1 (prostate transmembrane protein, androgen induced 1)
- KDSR (3-ketodihydrosphingosine reductase)
- FOXG1 (forkhead box G1)
- FMO2 (flavin containing dimethylaniline monoxygenase 2)
- NKAPD1 (NKAP domain containing 1)
- CCHCR1 (coiled-coil alpha-helical rod protein 1)
- ERAL1 (Era like 12S mitochondrial rRNA chaperone 1)
- RNH1 (ribonuclease/angiogenin inhibitor 1)
- STAMBP (STAM binding protein)
- BDH2 (3-hydroxybutyrate dehydrogenase 2)
- ASAP3 (ArfGAP with SH3 domain, ankyrin repeat and PH domain 3)
- CACNB1 (calcium voltage-gated channel auxiliary subunit beta 1)
- AKT1 (AKT serine/threonine kinase 1)
- NUCB1 (nucleobindin 1)
- CARMIL1 (capping protein regulator and myosin 1 linker 1)
- KIR2DS5 (killer cell immunoglobulin like receptor, two Ig domains and short cytoplasmic tail 5)
- HMGCS1 (3-hydroxy-3-methylglutaryl-CoA synthase 1)
- FLJ42627 (uncharacterized LOC645644)
- RGS2 (regulator of G protein signaling 2)
- NIT1 (nitrilase 1)

Gene list: CPC004 HA1E 24H-paroxetine hydrochloride-10.0
